LJP006 MCF10A 3H-GSK-2126458-0.12
Homo sapiens, Enrichr library LINCS L1000 Chem Pert

Set type: genes differentially expressed after treatment with a drug or compound
Resource: https://clue.io/

Up-regulated or higher (107):
DAAM1, RETREG1, SELENOP, BTG1, CRYAB, TLE1, BEX1, IFNGR1, KDM5D, STX7, CCNG2, FOXN3, HOXC6, AUTS2, IRS2, HMGN3, TNFSF10, SH3BGRL, KLHL24, AKR1C3, CXCL12, AKR1C2, GBP2, GPX3, KLHDC2,
GSTZ1, CFH, CRIP1, SYNE2, PTEN, CPA3, PIP5K1B, SOX4, PTK2, GPX4, HBP1, ID2, MAP7, SLC35F2, EIF1AY, SKAP2, ACKR3, MAN1A1, MFAP5, MERTK, FXR1, SLC38A2, TSC22D3, VCAN, CENPU,
CFD, CHIC2, NEAT1, APOD, SERINC1, CXCR4, LGR4, PIK3IP1, HMOX1, BNIP3L, TXNIP, TGFBR3, TJP2, CBR3, NME4, DEPP1, MGP, PLA2G2A, PROM1, SNAP25, GLUL, IFITM1, FOXO3, DDX3Y, SESN1,
RARRES1, DNAJC12, SOD2, MT1M, HSPB8, ZBTB16, TFPI, ZNF292, YPEL5, FBN1, TMT1A, AKR1C1, ERBB3, HDAC6, NUPR1, NMNAT2, ARID5B, ADH1B, SERPINA3, VAV3, CBLB, HOXA5, OGA, LTBP1, NR3C1,
DCN, TPSB2, SYT1, DUSP1, LXN, CD24, RIOK3

Down-regulated or lower (88):
- POLR1C (RNA polymerase I and III subunit C)
- HOXA10 (homeobox A10)
- RIPK4 (receptor interacting serine/threonine kinase 4)
- S100A9 (S100 calcium binding protein A9)
- FOSL1 (FOS like 1, AP-1 transcription factor subunit)
- IL1B (interleukin 1 beta)
- SPRY4 (sprouty RTK signaling antagonist 4)
- PHLDA1 (pleckstrin homology like domain family A member 1)
- EGR2 (early growth response 2)
- CDC25A (cell division cycle 25A)
- MMP9 (matrix metallopeptidase 9)
- EGR3 (early growth response 3)
- MAT2A (methionine adenosyltransferase 2A)
- SPRR3 (small proline rich protein 3)
- NR4A3 (nuclear receptor subfamily 4 group A member 3)
- MAGEA3 (MAGE family member A3)
- SMC1A (structural maintenance of chromosomes 1A)
- COL6A1 (collagen type VI alpha 1 chain)
- CCND1 (cyclin D1)
- JUN (Jun proto-oncogene, AP-1 transcription factor subunit)
- EHD4 (EH domain containing 4)
- G0S2 (G0/G1 switch 2)
- RRS1 (regulator of ribosome synthesis 1)
- ID1 (inhibitor of DNA binding 1)
- NOP56 (NOP56 ribonucleoprotein)
- HES1 (hes family bHLH transcription factor 1)
- SCML1 (Scm polycomb group protein like 1)
- ACTN1 (actinin alpha 1)
- FJX1 (four-jointed box kinase 1)
- POLR1G (RNA polymerase I subunit G)
- EPHA2 (EPH receptor A2)
- SRSF7 (serine and arginine rich splicing factor 7)
- CDCA4 (cell division cycle associated 4)
- MAFF (MAF bZIP transcription factor F)
- ALDH1A3 (aldehyde dehydrogenase 1 family member A3)
- SFN (stratifin)
- TGFA (transforming growth factor alpha)
- SLC2A3 (solute carrier family 2 member 3)
- MAP2K3 (mitogen-activated protein kinase kinase 3)
- BAG3 (BAG cochaperone 3)
- HMGA2 (high mobility group AT-hook 2)
- S100A2 (S100 calcium binding protein A2)
- CSNK1E (casein kinase 1 epsilon)
- ADORA2B (adenosine A2b receptor)
- ADM (adrenomedullin)
- HBEGF (heparin binding EGF like growth factor)
- LIF (LIF interleukin 6 family cytokine)
- ZFP36L1 (ZFP36 like 1 zinc finger CCCH-type)
- DUSP6 (dual specificity phosphatase 6)
- SH2B3 (SH2B adaptor protein 3)
- CFI (complement factor I)
- MYC (MYC proto-oncogene, bHLH transcription factor)
- PER2 (period circadian regulator 2)
- ALB (albumin)
- VEGFA (vascular endothelial growth factor A)
- TM4SF1 (transmembrane 4 L six family member 1)
- EREG (epiregulin)
- TMEM158 (transmembrane protein 158)
- BHLHE40 (basic helix-loop-helix family member e40)
- PPRC1 (PPARG related coactivator 1)
- ARHGEF2 (Rho/Rac guanine nucleotide exchange factor 2)
- SLC20A1 (solute carrier family 20 member 1)
- PHLDA2 (pleckstrin homology like domain family A member 2)
- CD200 (CD200 molecule)
- IER3 (immediate early response 3)
- NETO2 (neuropilin and tolloid like 2)
- DUSP5 (dual specificity phosphatase 5)
- IER2 (immediate early response 2)
- DUSP4 (dual specificity phosphatase 4)
- HHEX (hematopoietically expressed homeobox)
- ANPEP (alanyl aminopeptidase, membrane)
- SERPINB2 (serpin family B member 2)
- SPP1 (secreted phosphoprotein 1)
- HMGCS1 (3-hydroxy-3-methylglutaryl-CoA synthase 1)
- NR4A1 (nuclear receptor subfamily 4 group A member 1)
- PKIA (cAMP-dependent protein kinase inhibitor alpha)
- CCN1 (cellular communication network factor 1)
- LEF1 (lymphoid enhancer binding factor 1)
- EGR1 (early growth response 1)
- SERPINB3 (serpin family B member 3)
- HOXB2 (homeobox B2)
- PLAUR (plasminogen activator, urokinase receptor)
- ARL4C (ARF like GTPase 4C)
- MAGEA6 (MAGE family member A6)
- PDP1 (pyruvate dehydrogenase phosphatase catalytic subunit 1)
- LOXL2 (lysyl oxidase like 2)
- HSPA1A (heat shock protein family A (Hsp70) member 1A)
- FGFBP1 (fibroblast growth factor binding protein 1)
